LJP005 HEPG2 24H-AS-601245-0.37
Homo sapiens, Enrichr library LINCS L1000 Chem Pert

Set type: genes differentially expressed after treatment with a drug or compound
Resource: https://clue.io/

Up-regulated or higher (67):
IGF2BP3, PLCB1, MTSS1, HSPA2, ASPH, IGHM, TFAP2B, HTATIP2, EPB41L3, KRT13, CSTA, KRT17, GSTA1, FABP4, ALDH1A1, FMOD, DNAJC12, ARHGAP29, CD14, MECOM, TMC5, LGALS8, RAB31, TXNRD1, ZNF395,
IPO13, ANXA1, RCAN2, TSPAN12, TCF4, SERPINB3, TSPAN1, HOXC10, EFHD2, GCLM, SYT1, CP, RARRES1, TRAC, RAC2, CXCL8, TMEM45A, G0S2, TCN1, SOD2, HSD17B11, MSMB, SERPINE2, RPL10, KRT15,
CLDND1, S100A9, RTN1, DST, ITGA6, KCTD12, RGCC, LCN2, S100A2, MUC4, SLC20A1, HOXB2, CILP, ZFPM2, RAI2, BPIFA1, S100P

Down-regulated or lower (35):
- AMIGO2 (adhesion molecule with Ig like domain 2)
- AUTS2 (activator of transcription and developmental regulator AUTS2)
- BCAS3 (BCAS3 microtubule associated cell migration factor)
- BST2 (bone marrow stromal cell antigen 2)
- CCNB2 (cyclin B2)
- CD47 (CD47 molecule)
- CENPF (centromere protein F)
- CLDN3 (claudin 3)
- CLIC3 (CLIC family member 3)
- CLU (clusterin)
- CPS1 (carbamoyl-phosphate synthase 1)
- CRIP1 (cysteine rich protein 1)
- CXCL5 (C-X-C motif chemokine ligand 5)
- DCT (dopachrome tautomerase)
- DDX17 (DEAD-box helicase 17)
- FZD5 (frizzled class receptor 5)
- GYG2 (glycogenin 2)
- IARS2 (isoleucyl-tRNA synthetase 2, mitochondrial)
- IFITM1 (interferon induced transmembrane protein 1)
- LAPTM4B (lysosomal protein transmembrane 4 beta)
- LGR4 (leucine rich repeat containing G protein-coupled receptor 4)
- LTBP1 (latent transforming growth factor beta binding protein 1)
- LUM (lumican)
- MET (MET proto-oncogene, receptor tyrosine kinase)
- MLANA (melan-A)
- MSRB2 (methionine sulfoxide reductase B2)
- NDUFA13 (NADH:ubiquinone oxidoreductase subunit A13)
- PGLS (6-phosphogluconolactonase)
- PMEL (premelanosome protein)
- PSPH (phosphoserine phosphatase)
- RAB3GAP2 (RAB3 GTPase activating non-catalytic protein subunit 2)
- SIRT3 (sirtuin 3)
- TAX1BP3 (Tax1 binding protein 3)
- TST (thiosulfate sulfurtransferase)
- TYR (tyrosinase)
